H4C5
Homo sapiens, Harmonizome dataset LINCS L1000 CMAP CRISPR Knockout Consensus Signatures

H4 clustered histone 5 (NCBI Entrez Gene Database, 8367)

Link: https://ncbi.nlm.nih.gov/gene/8367
Set type: gene perturbation
Association: gene-gene associations by differential expression of gene A following perturbation of gene B
Measurement: gene expression by L1000 assay

Increased expression (250):
HERPUD1, BMP4, ADO, CYP1B1, RARRES1, MT1F, ADIRF, MT1H, ALDH1A3, MT2A, MT1E, FEZ1, REG1A, CDCA4, MT1HL1, KRT19, PROM1, MT1G, SAP30, CDC20, RAMP1, FRZB, OLFM4, MDK, AKAP8,
SORL1, HS2ST1, PDE1A, TOB1, IFI6, S100P, COL11A1, CRABP1, REG3A, NT5E, DKK1, ANXA1, MT1X, MGP, MDFIC, CFD, GOLGA8A, DEFA5, LCN2, CALB1, ABCA8, GREM1, PDGFRA, AHR, CXCL12,
LYZ, HGF, DIP2C, CHST15, PLAT, NAP1L3, CYBA, PBLD, DDX39A, CEP170, SRPX, PLK1, PRKCA, MFAP5, POSTN, DAXX, SRGN, BAG2, IFIT1, LMO2, XPNPEP1, SYNM, ITIH5, ECM2, SCG5,
METRN, KCTD12, VCAN, GOLGA8H, MYBL1, GMDS, TSPYL5, COLEC12, SGCE, GPRC5B, GPX7, MICB, COL14A1, CDCP1, TM4SF4, REG1B, PDZRN3, PRKD3, ISYNA1, SCRG1, KCNJ16, ATP1A2, DOCK4, PTGIS, PTGDS,
DEFA6, TRIP13, CFH, SEPHS2, UCHL1, KANSL2, PCP4, DACT1, EXOSC4, RNASET2, LPAR1, TSPAN4, TRAF4, GPR137B, SEPTIN11, PRRG1, IL1R1, IQCK, PHLDA1, SLC4A4, SYT1, CRIP2, PCDH9, TFPI, THBS1,
SLC16A4, MAL, LACTB2, EIF1AY, PLN, TMEM47, SDF2L1, DCN, SP100, TMEM255A, RRAS2, PLAU, PLLP, FASTKD3, PTGER4, CXCL14, LGALS3, CFAP20, CD302, OSR2, AKAP12, PAPSS2, HOXB7, ADAMDEC1, MYH11,
OLFML3, GRB7, CHRDL1, TSPAN8, DPYD, MFAP4, MAN1A1, FAM171A1, JPT1, POU2AF1, GPM6B, ZNF14, RAB29, GIMAP6, GTF3A, GLOD4, SSPN, REV1, G0S2, ABHD3, CCL11, SLC20A1, NLGN4X, MT1M, IMPA1,
SULF1, EPHA3, HEPH, RBM34, EGR2, PDCD4, CFI, PTGER2, AOC1, SNAI2, FGF13, CDC45, IRAK3, NAAA, DPEP1, PENK, WTAP, MAB21L2, HMGB2, TRPS1, TPK1, PRPH, POGLUT2, FGFR2, SLC25A15,
ARHGEF40, TM6SF1, FUCA1, LIPT1, CRISPLD2, CNN1, SMS, ADD3, NACC2, RPP38, RHOBTB1, SPINK1, SEL1L, CIB1, IGFBP6, NAT1, RELN, NGRN, KDM5D, CPT1A, SNX19, DDHD2, SLC12A1, ANK2, EVI2A,
PCSK5, KAT2B, PEX2, MSR1, ARHGAP15, TLR4, ZFPM2, UGT2B15, PDE8A, P3H4, PNMA8A, DDIT3, KLRB1, CSGALNACT2, FABP5, PTPRD, RBM3, ASPA, ANPEP, FRMD4A, DSCC1, MFAP3L, RPS4Y1, PTCH1, LAMB1

Decreased expression (250):
MAP7, HSPB1, AZGP1, MBOAT7, XIC, ALOX5AP, LBH, CYB5A, ARG1, SPRED2, WDR7, RRAGA, PRG2, MBL2, PPBP, TCF4, CLTC, NAV2, KRT1, DSC1, KRT23, ADM, FIS1, KRT17, FCER1A,
TMEM45A, HPGD, MAN2A1, SLC27A2, GSTA1, PON3, KRT14, AQP3, SLC39A6, DEPP1, LORICRIN, KRT2, FGFR1, KLK5, CYP4B1, ELOVL5, ENPP2, GBE1, TUBB2A, CLCA2, DSG1, SELENOP, EMX2, AK1, SCGB2A2,
FGG, GJA1, ENAH, ACTN4, IDO1, RNF167, COXFA4L2, SLC2A1, CCN2, ZNF750, COL1A1, HSPA6, PERP, COL18A1, RHOB, NFATC3, MMP12, AUTS2, GCLC, SIK1, GNB2, YBX3, RFTN1, THBS4, SNX7,
KRT16, CTSV, PLPP2, ATP2B4, ALDH3A2, PPP1R15A, TTC39A, CA12, SCGB2A1, SOD2, CHST1, FLOT1, DCT, DENND2B, SERPINB3, BEX3, MAP3K5, BSPRY, SLC2A3, TPM4, C1QA, TRIM16, HOPX, CWH43, LCE2B,
SIRT3, NDEL1, ENO2, HPN, INHBB, ACTA1, NKX2-1, LAPTM4B, ATP7A, PGGHG, PSORS1C2, PALMD, SERPINB2, SFTPA2, NPR3, VCL, SCGB1D2, AMMECR1, TNNC2, MYH9, QDPR, CAPN3, CDC42BPB, CALML5, DENND5A,
EPHA4, AKR1C2, GLO1, CLTB, IL18, RIPK4, CD9, P3H2, TNNT1, SPINK5, IPO7, S100A2, INA, RTN2, PDZK1IP1, GSTA4, CXADR, SRD5A1, RYBP, CERS4, TRIB2, DAAM1, CALML3, COPS7A, STAP2,
KDM3A, EIF4G3, RAB32, CELSR1, NDFIP1, VEGFA, CDC34, KRT6A, PRKAR2B, TNNI2, KLK11, KRT5, DYNC1LI2, BEX1, IGSF1, SPRY4, PIK3C3, MED13, CLDN4, PPL, PSG5, KIF1B, PPME1, NUCB1, HOMER2,
YME1L1, LMNA, BCL7A, KDM7A, RXRA, PHC1, ABLIM1, KLK7, CX3CL1, MGST2, CAMK1, DIPK1A, IL32, PYCARD, CIT, PTMS, TIMM22, MYOZ2, RASGRP1, INSR, SLC66A2, RAB38, IGSF3, PRKACA, CGA,
CSF2RB, KLHDC3, DSP, LYN, AGTR1, MAPK1, UPF1, LRIG1, DAPK2, MAST4, KRT10, DNAJA3, CDSN, TNNC1, MEIS1, ERBB3, GYS1, ZYX, ULK1, CLCN3, YES1, MARCHF3, FASN, SLC25A6, TARBP1,
AKR1C1, MTCH1, DHDDS, EPHX3, GPR37, PPFIA4, MAPT, EXPH5, SORT1, TSPAN13, PLOD1, FAM162A, ALOX12B, PEA15, ILRUN, PEX7, LRBA, CD207, PRDX1, UBR4, LSP1, SERPINB4, SHROOM2, OLFML2A, TXNL1
